CPC004 VCAP 6H-digitoxin-10.0
Homo sapiens, Enrichr library LINCS L1000 Chem Pert

Set type: genes differentially expressed after treatment with a drug or compound
Resource: https://clue.io/

Up-regulated or higher (68):
- IL17RB (interleukin 17 receptor B)
- CRADD (CARD and death domain containing adaptor protein)
- ATG12 (autophagy related 12)
- ATP1A1 (ATPase Na+/K+ transporting subunit alpha 1)
- CACYBP (calcyclin binding protein)
- IL1R2 (interleukin 1 receptor type 2)
- ZXDB (zinc finger X-linked duplicated B)
- IKBKE (inhibitor of nuclear factor kappa B kinase subunit epsilon)
- NRG1 (neuregulin 1)
- TAF1A (TATA-box binding protein associated factor, RNA polymerase I subunit A)
- CELP (carboxyl ester lipase pseudogene)
- ZNF821 (zinc finger protein 821)
- IL13RA1 (interleukin 13 receptor subunit alpha 1)
- CDC14B (cell division cycle 14B)
- DCUN1D4 (defective in cullin neddylation 1 domain containing 4)
- HEATR1 (HEAT repeat containing 1)
- MTCL1 (microtubule crosslinking factor 1)
- TM4SF1 (transmembrane 4 L six family member 1)
- NPM1 (nucleophosmin 1)
- APOD (apolipoprotein D)
- AURKB (aurora kinase B)
- ASGR2 (asialoglycoprotein receptor 2)
- GHRHR (growth hormone releasing hormone receptor)
- CCDC15 (coiled-coil domain containing 15)
- COLQ (collagen like tail subunit of asymmetric acetylcholinesterase)
- ZWILCH (zwilch kinetochore protein)
- IGHA1 (immunoglobulin heavy constant alpha 1)
- ABCF2 (ATP binding cassette subfamily F member 2)
- CLCN7 (Cl-/H+ antiporter 7)
- ADCK2 (aarF domain containing kinase 2)
- POU3F2 (POU class 3 homeobox 2)
- NAXD (NAD(P)HX dehydratase)
- CYP1A1 (cytochrome P450 family 1 subfamily A member 1)
- ANGPT2 (angiopoietin 2)
- XK (X-linked Kx blood group antigen, Kell and VPS13A binding protein)
- HOOK2 (hook microtubule tethering protein 2)
- COIL (coilin)
- ALG8 (ALG8 alpha-1,3-glucosyltransferase)
- XBP1 (X-box binding protein 1)
- PPP1R9A (protein phosphatase 1 regulatory subunit 9A)
- NR3C1 (nuclear receptor subfamily 3 group C member 1)
- GNB5 (G protein subunit beta 5)
- P4HA2 (prolyl 4-hydroxylase subunit alpha 2)
- APOC4 (apolipoprotein C4)
- ZNF862 (zinc finger protein 862)
- CBFA2T2 (CBFA2/RUNX1 partner transcriptional co-repressor 2)
- BDH2 (3-hydroxybutyrate dehydrogenase 2)
- ZNF83 (zinc finger protein 83)
- FZR1 (fizzy and cell division cycle 20 related 1)
- E2F3 (E2F transcription factor 3)
- IFNA2 (interferon alpha 2)
- KCNK1 (potassium two pore domain channel subfamily K member 1)
- APOO (apolipoprotein O)
- ZXDC (ZXD family zinc finger C)
- AP2S1 (adaptor related protein complex 2 subunit sigma 1)
- SPAG7 (sperm associated antigen 7)
- ZWINT (ZW10 interacting kinetochore protein)
- APOE (apolipoprotein E)
- THAP1 (THAP domain containing 1)
- KLHL26 (kelch like family member 26)
- PID1 (phosphotyrosine interaction domain containing 1)
- DSG2 (desmoglein 2)
- GABRA6 (gamma-aminobutyric acid type A receptor subunit alpha6)
- BAZ2A (bromodomain adjacent to zinc finger domain 2A)
- NOTCH1 (notch receptor 1)
- RPIA (ribose 5-phosphate isomerase A)
- KIF5C (kinesin family member 5C)
- RAD50 (RAD50 double strand break repair protein)

Down-regulated or lower (67):
- ACTB (actin beta)
- ADIPOR2 (adiponectin receptor 2)
- ANAPC5 (anaphase promoting complex subunit 5)
- AOX1 (aldehyde oxidase 1)
- AP2B1 (adaptor related protein complex 2 subunit beta 1)
- APEH (acylaminoacyl-peptide hydrolase)
- ARPC2 (actin related protein 2/3 complex subunit 2)
- C6orf62 (chromosome 6 open reading frame 62)
- CAPG (capping actin protein, gelsolin like)
- CLDN18 (claudin 18)
- COG7 (component of oligomeric golgi complex 7)
- COPE (coat protein complex I subunit epsilon)
- CTDP1 (CTD phosphatase 1)
- CTRB2 (chymotrypsinogen B2)
- DAXX (death domain associated protein)
- DHDDS (dehydrodolichyl diphosphate synthase subunit)
- DICER1 (dicer 1, ribonuclease III)
- EID1 (EP300 interacting inhibitor of differentiation 1)
- EIF2B3 (eukaryotic translation initiation factor 2B subunit gamma)
- ENDOU (endonuclease, poly(U) specific)
- EPRS1 (glutamyl-prolyl-tRNA synthetase 1)
- ESR1 (estrogen receptor 1)
- FXYD7 (FXYD domain containing ion transport regulator 7)
- GABPB1-IT1 (GABPB1 intronic transcript)
- HFE (homeostatic iron regulator)
- HLA-DRA (major histocompatibility complex, class II, DR alpha)
- HS6ST1 (heparan sulfate 6-O-sulfotransferase 1)
- HSP90B1 (heat shock protein 90 beta family member 1)
- HTR3A (5-hydroxytryptamine receptor 3A)
- ICAM3 (intercellular adhesion molecule 3)
- IL16 (interleukin 16)
- KIF18B (kinesin family member 18B)
- KXD1 (KxDL motif containing 1)
- LYRM1 (LYR motif containing 1)
- MFNG (MFNG O-fucosylpeptide 3-beta-N-acetylglucosaminyltransferase)
- NDUFS6 (NADH:ubiquinone oxidoreductase subunit S6)
- NR0B1 (nuclear receptor subfamily 0 group B member 1)
- NR0B2 (nuclear receptor subfamily 0 group B member 2)
- OXCT1 (3-oxoacid CoA-transferase 1)
- PCDHB17P (protocadherin beta 17 pseudogene)
- PCLAF (PCNA clamp associated factor)
- PDE4DIP (phosphodiesterase 4D interacting protein)
- PHC1 (polyhomeotic homolog 1)
- PKLR (pyruvate kinase L/R)
- RFC2 (replication factor C subunit 2)
- SEC63 (SEC63 protein translocation regulator)
- SKIC2 (SKI2 subunit of superkiller complex)
- SMNDC1 (survival motor neuron domain containing 1)
- SPATA6 (spermatogenesis associated 6)
- STXBP2 (syntaxin binding protein 2)
- TLE6 (TLE family member 6, subcortical maternal complex member)
- URI1 (URI1 prefoldin like chaperone)
- ZNF232 (zinc finger protein 232)
- ZNF586 (zinc finger protein 586)
- ZNF783 (zinc finger protein 783)
- ZNF79 (zinc finger protein 79)
- ZNF93 (zinc finger protein 93)
- ZNHIT1 (zinc finger HIT-type containing 1)
- ZNHIT2 (zinc finger HIT-type containing 2)
- ZNHIT3 (zinc finger HIT-type containing 3)
- ZNHIT6 (zinc finger HIT-type containing 6)
- ZPBP (zona pellucida binding protein)
- ZRSR2 (zinc finger CCCH-type, RNA binding motif and serine/arginine rich 2)
- ZSCAN12 (zinc finger and SCAN domain containing 12)
- ZSCAN16 (zinc finger and SCAN domain containing 16)
- ZYX (zyxin)
- ZZEF1 (zinc finger ZZ-type and EF-hand domain containing 1)
